NHLH2
Homo sapiens, Harmonizome dataset LINCS L1000 CMAP CRISPR Knockout Consensus Signatures

nescient helix loop helix 2.  (NCBI Entrez Gene Database, 4808)

Link: https://ncbi.nlm.nih.gov/gene/4808
Set type: gene perturbation
Association: gene-gene associations by differential expression of gene A following perturbation of gene B
Measurement: gene expression by L1000 assay

Increased expression (248):
CXCL8, IFI27, AKAP8, TNFAIP3, CES1, MAL, S100A7, ALDH1A3, PI3, SPRR3, DHRS2, XIC, WIF1, IL6ST, ALDH1A2, DKK1, TACSTD2, COG7, ATP6V1D, AKR1B10, KRT13, GNAS, FABP7, ISG15, MAGEA3,
XPO7, GOLGA8A, IFI44L, MGP, ABCG2, MX1, OXA1L, FHL1, ISG20, IKBKE, SFRP1, LAMA3, ANXA1, ABLIM1, SPRED2, RAB11FIP1, LY6D, ASAP1, SPRR2B, OAS1, FMO2, AKAP12, STAT3, LAMC2, RARRES1,
IFI16, AP1S2, TRIM22, ANXA2P2, AREG, ZMAT3, MYBPC1, GABARAPL1, SLC2A10, FXYD3, IFIT1, EIF2S3, LAMA2, ACTG2, EMP1, CHRDL1, ATXN1, CARMIL1, CDKN1A, S100A11, SRPX2, OCRL, RASSF2, SAT1, MAGEA12,
ENTPD1, TNFRSF10B, EDN3, CXCL5, MYO1C, RNASET2, KRT19, OGN, TGM2, C1S, PDE4B, HLA-B, COL5A2, PRNP, GPM6B, LGALS3BP, PROM1, ANXA3, B2M, GYPC, LCN2, PRKCH, HOMER1, PALLD, CLIP1,
PTN, MOXD1, ABCA1, ATF3, SLC2A3, PLCB1, SLC16A2, DEFB1, CDH3, GPR137B, LITAF, LPP, CD200, S100P, ITM2A, HLA-F, OAS2, KYNU, CPD, HSPD1, ACTA2, ADAM10, TNFAIP2, PLAUR, TNFSF10,
FEZ1, STEAP1, CTSB, SLC6A14, VCAN, ACP6, BST2, ARHGAP32, ADAMTS5, MKNK2, SPATS2L, BCAT1, POSTN, MX2, S100A10, AZIN1, CNTN1, CCNG1, SORBS1, TYRP1, PLLP, ISLR, LMO2, GPC3, XAF1,
TIGAR, TGFBR2, S100A14, DEFB4A, EGR2, PLIN3, USP9X, KRT7, TFAP2C, CTTN, IL27RA, FGF1, NAMPT, HSPB8, CD53, IL1R2, TBX3, FABP5, MAFF, DAZAP2, KRT5, TSPAN31, NPM1, MCL1, TRIM29,
SRSF1, CRNN, ETS1, ADGRL2, SELL, RGCC, KCNJ16, PEG3, SERPINB4, KRT18, SAMD4A, PLSCR1, OLFML3, DMD, SP100, CAMK2N1, KRT15, PSAP, RBM5, NRCAM, PDZD2, SRPX, HSP90AA1, RBMS1, FN1,
RELB, PMAIP1, SELE, FABP4, NPIPB3, GDE1, MICB, ALDH1A1, LAMP3, HACD3, TUBB2A, FGF13, MFAP4, GPX3, CELF2, WSB2, PTCH1, SPRR1B, BMP7, GPRC5A, KLF6, LGALS3, FMOD, IFIT3, RRM2,
FOSB, CX3CL1, COL9A3, ALDH7A1, OGA, NT5C2, CADM1, SVIL, CSRP3, SLC4A1, TNS1, UBE2H, PAMR1, MAGEA1, P4HA2, HMBOX1, EIF5, KDELR3, KLHL24, GBP2, SOBP, GNA13, CHI3L2

Decreased expression (248):
MAP7 RRAGA TPSAB1 WDR7 CXCL14 TGFB1 NVL SSBP2 DNAJA3 RNASE1 PRKACB COMP CPB1 SLC3A1 PLK1 AGTR1 CLC SCGB1D2 RPS4Y1 DEGS1 SERPINE2 DNAJC12 SLC39A8 JCHAIN NFATC3
IPO13 NNMT FST PRG2 PCK1 CPA3 CYFIP2 BANK1 PTMS CD40 ARNT2 CD320 RTN1 THOC6 H1-2 TOB1 TNNT1 WT1 NPY1R PPP1R3C ZNF395 HOXC6 PDGFC COXFA4L2 EPHX1
MMP1 PON3 CXCL9 PLIN2 TSPAN12 ORC1 SUPV3L1 PID1 NRGN CYB5A TBC1D9 DEFA4 CA2 DPYSL2 FASN LDOC1 DPM3 CDC42EP3 BCAT2 VPREB3 NMU PLEKHF2 CRLF1 KCNS3 PCSK6
IGFBP1 SLC37A4 PPP3CA CRYM ZBTB18 CTBP2 SAMSN1 CPS1 TMEM158 DCLK1 PAN2 PLA2G7 CRIP2 AKR7A2 ERG CLGN AKR7A3 BAD KDM5D TUBA4A FOXM1 FCER1A RAPSN ARPC4 GJA1
LRRC15 GRIA2 TIMM22 PRSS8 ALOX5 DHCR24 PPP1R14B PNPLA6 GREM1 PRKCSH HBD XAB2 LRRC31 GRB7 ZNF580 SLC4A2 RNF19B SKIC2 VCAM1 CNOT3 GBE1 GUSB CDCA4 CENPT DAPK1
SLC17A3 MACROD1 TENT4A UXT CA12 SDC4 MYBL1 RCL1 EML3 DDAH1 EIF1AY BPI PTP4A2 PIK3CA NPR3 CEACAM8 DCAF15 PRRC2A EPHA4 MAP3K5 HAUS3 TDO2 ARHGAP22 GUCY1A1 CD79A
APMAP HTRA1 POLD2 INTS1 FKBP4 ZCCHC10 SUV39H1 H1-10 MICAL2 RANBP6 EHF FASTKD4 CGA TOX3 KLHDC3 FAM13A IDO1 INSIG1 TMSB15A LRFN4 PLEC HPN NUCB1 NEK2 LMNA
ATP5ME CDC20 MOK KANK1 NDUFB6 CUTA HOXB6 CCL19 SRC PLA2G4A CHGA ETS2 CCDC85B DGKZ KCNK5 REEP1 SRD5A1 GPAA1 MRPL12 EMP3 CLEC10A LY6E SLC30A1 CELSR1 TLN1
NPTX2 HMGCS2 KLK5 CDCA8 ACSM3 LGALS2 HLA-DQB2 FSCN1 PKM LRP2 SMARCB1 TXNL1 DSC1 PPA2 TK1 VARS1 WDR13 SCAND1 SLC6A8 CPTP H1-0 EXT1 PPBP HPCAL1 HMGN3
SLC38A1 PAM16 ADCY2 TECR NAPA BASP1 CCDC92 CST6 IFT74 THAP4 CENPB POLE RNF5 OTUB1 DCXR GNG10 SPTBN2 EFHD2 CIT IL7 ABCA2 LST1 KRT17
